Gene set: CRCGN015_MCF10A_48H:G06
Species: Homo sapiens
Database: Harmonizome dataset Carcinogenome Chemical Perturbation Carcinogenicity Signatures
Description: 4,4'-thiobis(6-tert-butyl-m-cresol) 11.22 um perturbation at 48 h in MCF10A (Carcinogenome)
Set type: small molecule perturbation
Association: gene-small molecule perturbation associations by differential expression of gene following small molecule perturbation
Measurement: gene expression by L1000 assay

Increased expression (689):
WIF1, NINJ2, WDR19, TSPOAP1, NOL3, LDAF1, GTF2IRD1, NAP1L3, CTSK, ZNF646, SLC7A10, YPEL1, GRN, NOTCH2, PLCH2, VAV3, CFHR2, STATH, RNF146, EMC3, ZNF85, EXO5, TLR4, MRTFB, PDGFRL,
SYNPO2, CYP11B2, FOS, ZMIZ1, VASH2, HSF4, IL21, CRYM, STK25, SLC6A1, RPA4, KLHDC10, SALL1, CAPN1, NOX4, UPK1A, PTPRD, ARL4D, FCGR3B, ZC3H4, ARMCX2, XRCC2, BCL11A, HECTD4, DPF2,
TSC1, CD8A, GPALPP1, GTF2B, CYP2A7, BPNT1, CTF1, PDGFRB, TLR5, ARID5B, CYP2A6, ZNF84, KIAA0319L, ALPK1, DPPA4, DEPDC5, BTN1A1, PRKCG, DCP2, SLC35E2B, TBX21, ZNF250, SEMG2, ACSL6, LY96,
CHST1, EMSY, CPLX3, CYP2F1, CFHR5, PDCD1, TCF15, LDOC1, ING4, KYAT3, KIF13A, NFKBIL1, FBXO34, ATG14, POLR2J3, FIS1, LOC107986346, OLFML1, PRH1-TAS2R14, SPOCK3, IKZF1, SFRP4, KIAA1614, TRIM33, IQSEC1,
TUT7, PLA2R1, CLBA1, ZNF277, NINL, IFNW1, GPR162, ZNF423, CHMP6, KRT13, WDTC1, PON1, BICRAL, GYS2, CELSR2, CLDN14, DNAL4, EPHX1, KCNJ9, OLAH, MOG, HHIPL2, DUSP6, ZBTB22, GATA1,
DMRT1, PLXNB2, OR12D2, EHD3, SEMA4A, SIGLEC15, F2RL2, CBX7, ORAI3, FGGY, HLF, MOBP, CTSO, KLF1, ZNF273, FGD2, RHAG, ADH7, ECHDC2, ANKS1B, GNLY, ARMC9, SNPH, GRM5, OSGIN1,
GP6, DAAM2, BEND5, ZNG1A, CST2, IGF2R, JRKL, GFI1B, CUX2, CSRNP2, IL36A, PIGQ, PRKACG, H6PD, H2BC14, KIT, SLC34A2, TM7SF2, FPR2, TXNIP, AKAP5, ICAM5, FKBP6, METTL25B, TAS2R8,
CYRIA, ABCB11, RAX, CLDN6, PPP1R10, PPL, MYL6B, ZNF157, ZNRF2, ANKRD7, CST5, ZNF74, PCDHGA10, ZNF613, SCAI, EPHX3, CMKLR2, TMEM94, RPL38, KLRC1, F9, DNAJC17, EFNA4, BRINP1, FOXC2,
B3GAT1, SYNDIG1, FAM174B, RBFOX1, TRIM49D2, NRXN2, POLD3, USP53, ZNF135, EXOC1, NTS, UCP3, SLC2A4, CARD14, FGF16, ULK1, ZMYM3, PLPPR4, SLC15A3, GPR25, SLC2A10, TBCEL, NPHP1, JADE3, ZNF362,
ENTPD1, PF4, GRM3, WBP1L, CCDC71, C1QTNF3, ZNF212, IL12B, CACNG3, APBB3, SRPK2, PIP5K1C, ACVR1, TIMM17B, GABRG3, ZNF514, BTBD8, RPAP2, CLU, ZNF692, CACNA1C, BLNK, CRMP1, AQP5, OPN1MW3,
SLC24A3, TMPRSS6, MAGEB3, CYP4B1, MUC1, TTC17, SPIN2A, CP, KCNJ4, SLC28A1, RHCE, PPIB, TFR2, CD8B, KDM4D, TBL1Y, MROH9, TLE6, TRIM24, ZNF124, GRTP1, RAB15, ZBTB3, NDST2, PCDH11X,
ASIC2, MCF2L2, SERINC5, PIWIL1, RBP3, SMR3A, ITGA2B, SCN4A, UNC5B, MYEF2, TCL1B, CFHR3, SLC38A2, CFAP68, ZKSCAN4, CNKSR2, TCEANC2, DROSHA, AKAP4, ZNF750, SNED1, ZMIZ2, DDB1, RSBN1, CDH9,
GNRH1, GNGT1, PDE1B, KERA, EFS, KNL1, MMAB, PPEF1, IL37, SEMG1, MSH4, ANGPTL3, OR2F1, ALG11, SSX4B, ADH1A, RB1CC1, OLIG2, DCLK1, SLC22A3, GLB1L, SLC17A7, PIBF1, MAG, VEGFD,
EIF2AK3, CLDN3, KIAA0513, SSPN, FUZ, ZNF638, LGMN, CCDC121, SLC9B2, ATP1B4, ZCCHC24, HMX1, MMP25, OSR2, PYHIN1, SPTLC3, HAND2, PPEF2, SPOCK1, IQSEC2, CALCOCO1, CYP2E1, KCNV1, GPLD1, SPO11,
TNNI2, KRT12, PTPN22, OMG, NYX, BSCL2, PREX2, TSPYL2, DIAPH3, NEIL1, ZFPM2, KEAP1, GDF7, CASP9, ST8SIA5, HBP1, UGT2A1, ADGRD2, QPCTL, KEL, FMO3, PMCH, GPR21, HRH3, NFE2,
GJC2, S1PR5, ADAM30, PDE6B, BLK, BANP, HBZ, MARF1, C2CD2, OR11A1, ZNF93, PCK2, ADAM23, MPPED1, ZNF154, SIRT1, SYN2, ZNF280D, TRIM56, ZBTB16, SUSD4, PLEKHG3, SLC2A2, SERPING1, ZNF358,
RAPGEFL1, CPNE6, IFT74, KCNMB4, RGSL1, HPR, MOSPD3, ZNF611, TAL1, HSD17B14, FOLR3, SLC24A4, COQ8B, PLXDC2, DTNB, SEC14L5, C5AR2, ADAT1, NPFFR1, LIN28A, SLC38A4, ZFP36, ASB4, KANSL1L, TRPM8,
MPIG6B, THBS3, SCARA3, SALL2, DDX4, ADIRF, CELF3, CLDN16, GZMB, EXOC6B, TRIM49B, AMBRA1, RYR1, TMEM212, NKAPD1, ANKRA2, INHBC, DENND4C, EOLA1, NLGN1, SZT2, OR7A10, TBX6, MUC7, TMEM186,
H2BC15, ZNF287, DLX5, HSD17B6, EGF, PF4V1, CTAGE1, ITIH3, SGPP2, PAPOLG, ZNF141, ST8SIA3, TM6SF1, ACOT13, IMPG1, ALX3, KCND2, MAGIX, ZNF75D, KCTD2, SSX3, ZNF140, ADAM2, EGR1, CLIC2,
FBXL8, TEX12, GIPR, FOXN1, CYP4F11, METTL22, ZNF426, RSF1, OR3A1, PTGFR, FSCN2, KRTAP5-3, RFPL1, CCDC144A, LOXL1, OPN1SW, GNA14, PGK2, UCP1, SOX3, VSX1, G6PC1, TNNT3, GRM7, SCN2B,
ARHGEF9, SLC49A3, C2CD3, PIK3R5, TCEAL9, STARD8, ATRNL1, HCN4, MUC4, NR0B1, FRAT1, SYN3, PLGLB2, DYNC2I1, STON1-GTF2A1L, SEPTIN4, TAS2R4, OR3A2, CNTN6, ERMAP, OMD, ADCY10, CDH20, TSBP1, GUCY1A2,
ADGRG2, GPR85, RNASE6, SYT1, KLRC4, ZNF208, LINC02762, GTPBP10, EZH1, ZNF671, PKDREJ, ZNF674, RHBDF1, CDK13, BRS3, PUM1, CRIPTO3, USP7, SSTR3, GRIN2A, RPGRIP1L, LMO3, IFNA5, GDF2, STMN4,
PRH1, ZNF446, SPACA1, ABCD2, ATG16L1, OR3A3, SLITRK2, PITX3, FSTL4, GEMIN8, PTPRS, LILRA5, NR1I3, PBOV1, PLXDC1, CCL16, CDKL3, MYO3A, SLC10A1, ADRA1A, SHANK1, RSAD2, DGKB, CATSPERH, GNAT1,
CALHM2, PODNL1, BSN, KIAA0408, TRIM8, LAMTOR3, TRIM29, SYCP1, SMR3B, HTR6, MAGEH1, CYP7A1, GRIN2B, GBA1, TLL2, SLC22A1, CBFA2T3, HAAO, OR7C1, ZNF107, CABP1, CILP, RAD21L1, ZNF37A, FAM107A,
FAM135A, KLRD1, ZNF548, MAGEC3, MERTK, PLG, KCNV2, SRRM2, SCN8A, UROD, PCCA, CUTA, PID1, LRRC32, GYPE, TEX28, MTMR7, ABL1, ZSCAN26, C8B, NCR3, RBM15B, ZNF81, ITGAX, SLC34A1,
FAM110D, AMELX, RGS17, ACAD10, BCAS2, BCL9, SLC25A31, SLC1A6, TSHZ2, PGM5, ACOXL, HPX, OR7E24, LSM8, C5, NBEA, VPREB1, CYP4A11, CNMD, CCL4, ACSM2A, ARSA, ZNF415, PAX7, SSX2,
F13B, VEZT, SLC44A1, CUL3, MAPK4, PDZD7, CSN1S1, RFPL2, TSSK1B, ANGPTL2, RHD, AIPL1, ZSWIM8, KLHDC2, RORC, KLK14, GSPT2, ACSM5, PAX4, RALGPS2, WRNIP1, DUOX1, CHRNA10, SCPEP1, KLRC4-KLRK1,
MYH1, OBP2A, TIGD6, RAP2A, MORC1, LECT2, MEGF8, C8A, CFAP43, GTF2IRD2B, CDK19, PSKH1, CD86, OR10H2

Decreased expression (193):
ANXA3, PUF60, MVP, MSMO1, TNIP1, PSMD10, DCK, ITGA6, HACD3, GADD45GIP1, MRPS2, DSG2, CTNNAL1, MRPL12, DUSP14, FOXD1, PCBD1, PRELID3B, CEMIP2, GTPBP8, MELK, ITPRID2, AKT1, TBCB, PLK1,
ADRB2, PLOD3, CLTB, HACD2, LGALSL, RBM42, UQCRFS1, BOP1, PRMT5, SPAG1, RSU1, SLC7A6, PMPCA, MEP1A, FSTL3, SORBS3, CASP7, FXYD5, CLIC4, GFUS, DNMT1, CHMP4B, MAPK13, TFF2, SMTN,
SRMS, ADGRE5, CCT5, SNX24, LOC112694756, EHBP1, SMYD2, SLC25A1, PPP1R2, PSME3, SELENOT, TACC3, ENTR1, PALM2AKAP2, TUBG1, ALDOC, TMOD3, BCAR3, TMEM185B, PSMC4, ATP13A1, DGAT1, C1QBP, PAFAH1B3, CALU,
DMAC2, ACOT9, PFKP, UBIAD1, ATP5F1B, CALM1, HRAS, AATF, CHUK, DDX39A, TRIP13, NHERF1, KRT8, CHRNA5, GRWD1, PLEK2, ILK, CDK2, AVEN, TUBB6, IPO4, LRRC59, GINS2, LIN7C, HSPE1,
CDA, SEC23A, SPATA20, BPNT2, NCLN, MAPKAPK2, PCDHB16, TLCD3A, ACTN4, RPP40, SLC25A32, LEPROTL1, RHOG, SRPRB, EEIG1, COMMD3-BMI1, EIF2B5, FAM174C, CCT3, PALS1, TMEM147, SYNJ2BP, AK8, MYZAP, GPHN,
MCM5, TMED1, GIPC1, PTTG1IP, F2RL1, MRPS16, NEDD8, ATP5MC1, TYK2, S100A10, PDHB, RSAD1, TPM4, INPP4B, DBR1, PARP1, RRS1, BTNL8, IER3, SLC52A2, IDH3A, ANKRD40, MRPL15, PNPO, COL17A1,
SLC39A14, ASF1B, GRB14, UCKL1, LYRM2, ETHE1, CNDP2, CARS2, CALM2, GNAI2, PDCD6IP, CAPNS1, IFRD2, CALML4, ATP5F1A, ELOVL6, MCM6, NAA10, UTP20, IL22RA1, TMEM51, PNPLA3, CASZ1, GTF3C4, TIMM10B,
FARSA, MRPL4, MAPK9, GPD2, PSMB5, CAP1, CEBPG, CNRIP1, RNF103-CHMP3, UBE2G2, SDHB, LASP1, PEPD, RPS4Y1, MOGAT1, ARL14, NABP2, MRPS7
